Organism: Homo sapiens
Source: CM4AI KOLF21J CRISPRi Gene Perturbation Atlas, Harmonizome

Up-regulated genes (269):
PRSS21, RAP1GDS1, BAHCC1, CERKL, PMIS2, ODAPH, FOXD1, RASSF6, ZCCHC12, CCDC154, CTSF, ATAT1, C2CD4B, THEM5, CDKAL1, FGF17, SLC5A8, SERPINE1, TLDC2, TTC16, TLX3, OR2B6, CD274, PYDC1, OR52E4,
CYP3A4, PSD4, AKR1B15, LCN12, SLC23A3, TMEM213, STMND1, NRGN, ANXA1, ATP1A2, PNMA6F, VCF1, HUS1B, GOLGA6B, AGAP3, ARR3, DNAI7, ANKS4B, NTN5, NR1I2, GALNT5, TMEM229A, RGPD3, NPIPA8, TNFSF10,
PODN, IMPG1, CATSPERZ, NAA16, PRRX1, NFASC, SMIM45, TAS2R19, IFT38, GDA, RHEX, NBPF10, CCDC116, CYBB, PCDHGA7, PRELP, CHST5, MUC21, SPRN, CLDN9, SLC35F4, TACSTD2, ABCB11, PHOX2A, ZNF703,
ACTL10, RGS13, SLC24A1, TGM1, KLK4, C5orf24, CD8B2, TCEA3, TMEM235, NCOA2, C2orf42, EPS15L1, HSF1, SVOP, EBF3, OR10AG1, RAPSN, BTNL8, PATE1, FAM209A, KCND3, RTN4RL1, SYT10, TM4SF18, TMPRSS6,
SLC7A4, BCL2A1, EPHA3, PTCHD4, MAL, CTXND1, BHLHA15, STARD6, IGSF10, HBZ, MORN5, GNA15, NOTCH2NLB, RGPD6, ZNF844, CSTL1, CBFA2T2, GATD1, CRYBB3, CD80, SLC22A11, AMN, RNASEL, BABAM2, SRPK3,
DQX1, CT55, TBC1D2, AVPR1B, SH3BP1, RASSF2, RB1, ALS2, KLHL41, GPR17, CFAP90, MEIS1, LY6L, MAJIN, AWAT1, GH1, GTF2B, MARK1, KRT222, PARP11, LAMB4, THSD8, MKI67, MTPAP, PTGES2,
TPTE2, VWA3A, NOP2, C12orf57, HRH4, TRPC6, ANKRD36C, FAM163A, SEC14L1, RASA4, MUSK, CIROZ, EME1, TCERG1L, ZNF99, ADAMTSL2, MAN1C1, CD86, GAPVD1, LORICRIN, DRICH1, LRTM3, OR2L8, PRG4, ZNF280B,
IRAG2, UBL3, BTLA, PNPLA1, PDYN, B3GNT9, RHOV, RABL2B, EDN3, PGAM2, WDR64, IL12RB1, RAMP2, SPPL2A, BFSP2, ITGAX, ARL5C, TAF8, SLC30A2, RAB3D, TMEM86B, PENK, HKDC1, RAD52, DMP1,
TAAR2, ABRA, GIMAP4, WIPI1, DENND2D, NHLRC4, VAT1, ITGAD, CPTP, MGAM, PCDHGA11, SLC35D3, OR6X1, UGT1A8, SLX1A, MMAB, ADAM7, STAB1, FNDC9, CFAP47, IRX5, PAGE4, ARMCX4, MAPK10, GDF9,
TMEM192, ATP2C2, FHDC1, ECSIT, APOA5, CYP4B1, BTBD9, IL1R1, RABGAP1, CYP2A13, RPL39L, TMEM139, PDE7B, SIGLECL1, ARHGAP31, GPR75, FAF2, SERPINC1, COL25A1, KCNT1, TNFRSF6B, VAX2, DNAH2, MEIS2, LRTM2,
RAB19, POU1F1, NOD2, FABP12, TAOK2, SH3TC2, KLHL35, FOXP2, TMEM204, ALDH3A1, SORCS1, CXCL1, PRLR, TCN1, KLHDC8A, MACROD2, TEX12, PRSS55, KLHL30

Silenced gene: SNAPC5
